# ELL3

Organism: Homo sapiens
Source: CM4AI KOLF21J CRISPRi Gene Perturbation Atlas, Harmonizome

Up-regulated genes (213):
SIX6, LRRD1, FAM153A, IGIP, MYOZ2, TMEM72, ANXA8, SLITRK3, TREX2, PKIA, AMIGO3, AKR7A3, PRDM12, FAM240A, CCT3, EXOSC10, OTOP2, PRSS38, STAB1, NOX3, MTERF4, ZIC4, PRR15L, DENND1A, H3-5,
S100A1, MYO16, FNDC8, CTXND2, TXNDC8, TAF9B, HMX3, PEX13, GSTM5, COLEC10, PCDHGB7, TAAR6, PCDHGA12, POTEF, SLC5A8, TDRD10, CD22, PRG4, SRGN, TBX5, SOSTDC1, STN1, SRL, HHIPL2, OR2V2,
RPS6KA6, HBG2, EPHB3, LRRC71, PCDHB8, SLC22A6, FCMR, WWP1, PCDH8, PCSK9, SBSN, DSEL, SPACA4, SLC4A4, LAMB3, HAS1, SPEM2, PHF12, TBC1D26, ZSWIM2, FBXL16, TRPV5, ADAT2, MAB21L2, SDE2,
OR9Q1, RNF169, ASB17, CRTAM, CFAP74, PHF24, CHRNA1, ELSPBP1, GYS2, MNX1, ZFX, PCDHGB1, FAM149B1, UBE2NL, GATA2, WBP2NL, CD93, FNDC1, RNASE7, RNF133, SLC46A2, TUT4, CCR8, ABCA9, TRIM31,
C3AR1, MPDZ, PSG9, GPX5, TEKTL1, NOX1, TMEM213, SLFN11, DQX1, SFTPB, CCDC107, PRR4, NANOS2, USP14, SPINK13, SLC38A3, FCN1, DDN, COX4I2, KCNS2, BTN1A1, CACNB1, SLC6A18, COPZ2, LRRC10B,
EDN3, ACOT1, MS4A7, TMEM156, GPRC5B, APOBEC3H, KCNV1, SLC7A4, CST9L, TMEM151B, STMN4, PCDHB9, RGPD3, TGS1, SLC9C2, MEIOB, PTCRA, HMGCLL1, TMOD4, DLL4, ST18, TPSB2, RIIAD1, MDFIC2, SLC6A15,
CD300A, MPP4, AGBL4, RPE, TRIM60, FUCA1, PXYLP1, ZNF571, PCDHB11, GPR75, GOLGA6A, SMIM5, GJD4, TMEM205, MORC1, MMP20, NPY2R, P2RY11, RRP1, TBXT, NIM1K, MTMR6, SUZ12, PIWIL3, OR52E8,
NLRP10, MAMLD1, LRWD1, NYAP2, CNBD2, SCIN, NOTUM, HTD2, CYB5D1, ZNF736, RFPL3, NYX, PHACTR3, HSF4, IL32, BMP5, PASD1, APOL2, FZD3, AQP7, PGPEP1L, CPNE6, AOC3, ERCC1, VAMP7,
CRHBP, HNRNPUL2, UBQLNL, STEAP4, NTRK2, RIOK3, LPL, JAM3, SAE1, RNF224, CALML5, HGD, AIPL1
